AB-64-HD87_0.1uM
Homo sapiens, Harmonizome dataset NIBR DRUG-seq U2OS MoA Box Gene Expression Profiles

Dose=0.1uM (Novartis)

Set type: drug perturbation
Association: gene-drug perturbation associations by differential expression of gene following drug perturbation
Measurement: gene expression by RNA-seq

Increased expression (1):
- FAU (FAU ubiquitin like and ribosomal protein S30 fusion)
